DCLRE1C
Homo sapiens, CM4AI KOLF21J CRISPRi Gene Perturbation Atlas, Harmonizome

Up-regulated genes (194):
ACKR2, ALDH8A1, ALLC, ANAPC11, ANKRD12, APLNR, APOD, APOL1, AQP1, ARHGAP15, ARHGAP36, ARHGAP8, ASF1B, B3GNT8, BABAM1, BHMT2, BRDT, BRICD5, C1orf105, C1QTNF9B, C7, C8orf48, CARS1, CCN5, CCNB1IP1,
CD28, CD300LF, CD69, CDH17, CFAP276, CNTNAP5, COL15A1, COL1A1, COLEC10, CPSF4L, CTSF, CYP2A6, CYP4Z1, DDX25, DNAJC22, DSPP, DYNLRB2, EDN3, EFCAB12, EFCC1, ENDOU, EPC2, ERVFRD-1, ETV2, FAM153A,
FBXO34, FETUB, FFAR2, FKBP1C, FNDC1, FOXA1, FOXC1, FOXE3, GALR2, GJB4, GJC2, GLRA3, GOLGA8N, GPR33, GPR78, GRAP2, GRIN3B, GUCY2D, H2BC1, H3-7, HEPN1, HGD, HSD17B13, HTR1B, IL10RA,
IL33, IL40, ISLR2, ITGB3, KCTD14, KIAA1671, KRTAP13-4, LEF1, LMBR1, LOC124903233, LRRC10B, LRRC71, LRRIQ3, LRRK1, LURAP1L, LYPD5, MAG, MEIS2, MRPS25, MS4A4A, MTCL3, MYH6, MYO7B, MYOCOS, MYRFL,
NAP1L2, NAPSA, NCKAP1L, NEFH, NFAM1, NFAT5, NFKBIA, NLRP9, NPIPA8, NPIPA9, NPIPB7, NR4A3, NTSR2, OCRL, OOSP2, OR10AG1, OR10G4, OTOS, PAX2, PDE6D, PDZD9, PDZRN4, PLA2G2A, PLXNB1, POLR3D,
POPDC2, PPP1R9A, PRAP1, PRB4, PRKAB2, PRSS21, PRSS57, RBMS1, REEP4, RIMBP2, RP1, RPL4, RRH, RSPO1, S100A2, SASH3, SBSN, SCD, SCYL2, SDS, SERPINC1, SGCD, SLC16A6, SLC26A9, SLC31A2,
SLC46A3, SLC5A8, SLC6A20, SLC7A9, SLITRK6, SMIM39, SPAM1, SPDYE6, SPOCK2, SSTR1, ST6GALNAC1, STRADA, STYXL2, TAS2R10, TAS2R43, TCAP, TECTB, THEM5, TM4SF1, TM4SF20, TMA7B, TMEM271, TMPRSS4, TNIP3, TPBGL,
TPH1, TRIM74, TRPM1, TTR, TUBB1, TWIST1, UBTD2, UNC13C, USH1G, VWA3A, WBP2NL, WDFY4, WNT5A, WNT9B, ZFHX3, ZNF362, ZNF662, ZNF808, ZNG1C
